CRCGN009_HEPG2_24H:M18
Homo sapiens, Harmonizome dataset Carcinogenome Chemical Perturbation Carcinogenicity Signatures

[1,1'-biphenyl]-3,3',4,4'-tetramine tetrahydrochloride 0.62 um perturbation at 24 h in HEPG2 (Carcinogenome)

Set type: small molecule perturbation
Association: gene-small molecule perturbation associations by differential expression of gene following small molecule perturbation
Measurement: gene expression by L1000 assay

Increased expression (35):
ABCC5, P4HTM, ANO1, SUV39H1, CARMIL1, ST3GAL5, MYLK, CLPX, CYCS, C2CD2, CBR3, BACE2, NOTCH1, MLLT11, LOC122526780, CHN1, NOSIP, HEBP1, JUN, PTK2, ZNF589, TBXA2R, TBC1D9B, NBPF3, GYS1,
SUOX, NUDT9, GNA11, GPATCH8, PARL, FAM111A, RAP2C, RTRAF, MGA, GOLM1

Decreased expression (28):
CCNB2, PCCB, PCNA, DNAJA3, UGDH, GOLT1B, HACD3, CSK, SLC7A5, UBE3C, ST6GALNAC2, LDHD, CDC20, NT5DC2, NRIP1, RPN1, TOMM70, ABCF3, DNAJB6, GLOD4, RBM15B, PYGB, CBR4, TMEM165, AAGAB,
HMG20A, NEO1, SIL1
